Organism: Homo sapiens
Source: Enrichr library LINCS L1000 Chem Pert
Set type: genes differentially expressed after treatment with a drug or compound
Resource: https://clue.io/

Up-regulated or higher (40):
ABCC6 PHGDH ALDOB PMP22 MELK MAU2 LIMCH1 DICER1 PRY AKAP13 CLN3 PLCE1 HSP90B1 ZNF586 HSPH1 CD4 ABCC8 HADHA ST3GAL6 CRBN KRT12 INVS NR2F6 KAT7 NPBWR2
CCKAR ITGB3 AASS TGFB2 PMPCA CASKIN2 EPS8 CEP97 POLG2 PTK2B AMZ2 ANKRA2 TNFAIP8 KHDRBS3 FOXC2

Down-regulated or lower (12):
ADM, ADSL, AFM, BRAP, CCHCR1, CCL5, CTRB2, EHMT1, ELAVL1, EYA2, FOSL1, UBE3C

Gene list: CPC003 PC3 6H-nsc 95397-10.0
